# Cell-essential genes in HCC44

Organism: Homo sapiens
Source: BioGRID ORCS
Library: GECKO v2 (CRISPRn, knockout, Cas9)
Format: Pool, negative selection
Genes scored: 17627
Analysis: CERES
Hit criterion: Score.2 (FDR) < 0.05
Study: Aguirre AJ (2016), PMID 27260156

The 33 cell line GeCKOv2 dataset from PMID:27260156 was re-analysed using the CERES method in PMID:29083409 and this CERES dataset was loaded into ORCS. To identify gene hits at an FDR < 0.05, ORCS estimated FDRs for the CERES GeCKOv2 dataset using customized gold-standard positive and negative sets of genes. The custom positive set included genes essential in at least 90% of cell lines in both the CERES Avana dataset (PMID:29083409) and the 10 cell lines included in Bertomeu et al. (PMID:29038160). The custom negative set included genes essential in zero cell lines from one of the two datasets and in <=10% of the other dataset. Genes scoring among the top 1,500 in >10% and at least two cell lines in either of the following three studies were further filtered from the negative set: PMID:27260156, PMID:27760321, PMID:28162770.

Hits (1777):
BUD31, SMU1, CCNA2, POLR2D, GAPDH, NOP16, POLR3A, RPL32, KPNB1, RPLP0, PRPF19, CTDP1, RPL3, CDC23, CCT4, RPL13A, HNRNPU, ATP6V0C, UBE2I, ASH2L, LONP1, PES1, DDX20, RPL9, SF3B1,
RFC5, CDC16, AFG2A, NUTF2, RPS19, DDX21, MYC, EIF3D, EIF2B2, RPL38, PTPMT1, SNRPD1, RNPS1, DARS1, HARS1, LSM11, SPC24, AK6, VPS28, RPL34, SFPQ, PLK1, NELFB, SF1, PCNA,
IPO13, RMP64, DHX15, MED30, SNRPF, UBL5, MRPS21, GEMIN5, NLE1, IMP4, WDR82, PRPF38B, DTYMK, RPL23, RAN, RPL18, POLR2C, EIF3I, GMPPB, PSMA6, MAD2L1, ALDOA, SART3, POLR3H, SNRPC,
NOP58, CDC20, HAUS3, RPL37A, PSMB3, PSMB4, HEATR1, ISG20L2, ISY1, ANAPC4, RPS18, RBM39, RPL30, PMPCA, TCP1, PSMB5, HINFP, BRF1, PSMA5, DDX41, NFS1, PSMB1, FBL, CDK2, DHDDS,
DUT, RPL12, ATP6V1B2, XAB2, MAX, LSM2, ARIH1, PSMB7, CCT2, NDOR1, RPS20, CIAO2B, PSMD12, ATP2A2, CRCP, RACK1, CHEK1, RPL7A, NOP2, POLR2E, RRP9, NUP93, RPL8, PPP4C, TPX2,
WDR74, INTS8, AFM, SEC61A1, BIRC5, POLR3K, LSM7, CCT8, WDR33, NVL, TUBGCP4, TRAPPC1, PSMD1, EIF2B5, WDR12, PSMD8, CLEC18C, GOLGA8N, TRMT112, EIF2B4, GPN3, PABPN1, SNRNP25, MARS2, COA7,
RPL6, PCBP2, SPATA31A7, NIFK, RPS5, RPS11, VARS1, CDC45, ECD, RPL7, CPSF2, COPA, SKP1, PRPF8, RNMT, POLR1H, UBE2M, NUCLEOLIN, RPS28, NFYC, KRAS, VPS25, IARS2, RPS15A, RPL11,
RPS13, EIF6, GTF3C4, NPAT, GNB1L, FARSB, TPI1, FURIN, YARS1, NUP85, SNU13, SRSF1, CAD, SF3B4, ARFRP1, TOMM22, RPS24, RSL1D1, SRSF2, CTAGE8, POLR3B, BCAS2, RAD9A, TAF1B, COQ2,
TSEN54, INTS9, HSPE1-MOB4, NOP10, DDX27, WDR43, POLR1E, CSNK1A1, CENPW, SMC2, ERCC3, PHB2, WDR70, ACTR3, POLR1B, INTS6, AGAP6, KNL1, UPF1, RPF2, TAF8, GBGT1, WDR3, SNUPN, NRF1,
ENO1, RPL24, TUBB, RPL36, MED8, RAE1, RBX1, SMC6, TUT1, NAA30, GFER, POLE2, RBM14, RPA1, EIF1, DHX9, SF3B5, RPL37, TUBG1, GTPBP4, BARD1, TMX2, PELO, ANAPC2, CPSF3,
RPL4, TICRR, NOL6, RPL26, POLR2L, PAK1IP1, LARS2, MRPL57, MRPL18, PPP1R12A, VCP, EIF4E, SBNO1, MFAP1, ERH, ELP6, ARL2, DNM2, COPB2, RPS10, POLD3, POLR2K, IARS1, NOP56, ATP5PB,
NCAPG, DHX8, PPAN, NUS1, PSMD14, PRPF40A, EIF2S1, DDX10, RSL24D1, RPL31, EXOSC10, RBBP6, PHB1, HSCB, VMA12, HAUS1, RRM2, PDCD11, RBBP4, TP53RK, EIF3B, TNFRSF13C, SARS1, NCBP1, TRMT5,
IPO9, TBL3, PRPF4, DDX49, RPP38, RRAGC, PRPF38A, RPL13, RPS23, CIAO1, PPP1R10, POLR1C, PCF11, LSM8, SNRPA1, STT3A, PTPN23, PRIM1, RCC1, USPL1, EXOSC2, TBC1D3F, POLR3E, RRAGA, NEDD8,
MAK16, SMC4, EFL1, GAR1, CDCA8, DCAF13, LARS1, NCAPD3, PDCD2, SRP54, SPC25, AASDHPPT, RAD51, ABT1, PSMC3, RPA2, ARMC7, FNTB, SRSF10, HYOU1, POTEG, CKAP5, ARHGAP11A, RMP24, SCD,
RPS16, COPE, NAA25, COMMD3, MCM6, SDAD1, RPL27, GNL2, TRAPPC8, RPL19, PKMYT1, RFC3, MSTO1, FARSA, GTF3C3, HSPA8, GUK1, SYMPK, SRSF11, GINS4, ISCA2, METTL1, YY1, TBP, PFN1,
TUBA1B, ATP1A1, DBR1, PSMC4, UBA5, PRPF6, NSMCE3, PDRG1, RANGAP1, WDR83, VMA22, RPP21, CMPK1, GLE1, COASY, CHAF1B, RAD21, PSMB2, ST20-MTHFS, WASF2, ORC1, ORC6, ACTL6A, SRSF7, DONSON,
ACTR6, THOC3, UBE2N, CENPE, WDR55, MTOR, GNL3, RPP14, ATP5ME, ATP5F1A, ZFP82, SPOUT1, URB1, BCL2L1, RUVBL1, MRPL39, RPS8, RABGGTB, RFC4, SNRPD3, PPP1CB, COPS4, RPL35A, CENPL, RPS27,
SRP9, CSTF1, NARS2, SYS1, EIF5, SNRPG, CHMP2A, TRAPPC3, PSMD7, RIOK1, RPA3, NDUFB10, KIF23, GTF2A2, AGAP5, MCM5, TINF2, INCENP, SOD1, RPL35, RTCB, CTNNBL1, SPNS1, HSPA5, SNAPC2,
RPS29, CDK1, DNAJA3, POLR1F, GINS3, NOL8, DDX56, SMNDC1, UTP18, INTS2, AURKA, DDX46, H4C15, MRPL53, ELP3, NDUFB9, USP39, UTP20, EIF3J, FDX2, GINS1, RPL17, RPL27A, HAUS4, DENR,
EIF2B1, MRPL38, SUPV3L1, CAPZB, GRPEL1, PSMG4, NIP7, RTF1, SMG7, LAMTOR3, RPL7L1, NHLRC2, NAE1, PGAM1, PFDN6, OSGEP, PSMC2, CSTF3, PCID2, PPIL2, TTF1, HMGCS1, ZBTB17, KAT8, RPLP2,
ARPC3, PWP2, PSMA7, WDHD1, NEDD1, PSMC5, NDUFS5, AHCY, UQCRC1, ELP5, TMA16, PUF60, PTMA, TUBB4B, RPL15, NCAPH, RPL29, TONSL, SKA1, VPS33A, RPS21, EIF5B, EXOSC8, RBM25, GTF3C1,
HNRNPC, SNRNP35, KARS1, DMAP1, ELOB, PPIL1, SPDL1, PHAX, NAA50, ANAPC5, RBM17, TRIR, TOP2A, GGPS1, NOM1, MRPL10, BORA, MED21, GFM1, HECTD1, GTF2H3, NOB1, AIRIM, NOP14, PFDN2,
CARS2, SOD2, SNRNP27, ROMO1, PGD, GPS1, XRCC6, RPAP2, CDC7, ATP5F1B, CENPM, SNRNP40, SLC7A6OS, SKA3, CHORDC1, SS18L2, HSPE1, CWC22, KANSL2, GTF2B, UROD, ARPC4, NPLOC4, SEM1, SHQ1,
WDR59, HNRNPK, TXNL4A, NUP54, CEBPZ, SYVN1, WARS2, SRSF3, UBA52, RPLP1, QARS1, MED26, UBA3, MRPL21, SSB, CDIPT, E4F1, RPL18A, COA5, HNRNPL, NSMCE1, NSF, ECT2, FXN, DHX33,
MASTL, KIF18A, ESPL1, SUPT6H, UFD1, EMC6, NUDT21, IMP3, ALG2, PPWD1, XRN1, SF3A3, EEF1B2, EIF3A, KIF11, HJURP, PFDN5, HYPK, MRPL34, SGO1, U2AF1, H3C13, NMD3, PSMA3, CDS2,
H2AC20, TSLIG2, SSU72, POLR2I, DDB1, RUVBL2, CABIN1, ACTR2, PRPF39, TSR1, TSG101, HNRNPM, NXF1, RPS26, DHX38, VHL, IL1B, COX15, PABPC1, NDUFS2, UTP4, ETF1, KCTD10, CHMP6, ATP6V0B,
DDX59, BRAT1, BRD4, RPS3, MCM7, ATP6V0D1, NAA20, GOSR2, ARID1A, SEH1L, PSMD3, SUDS3, RELA, UBIAD1, MED17, SIN3A, PRELID3B, PKM, CDC27, GPN2, RRM1, HSP90B1, THAP12, KIF2C, CNPY2,
U2AF2, EWSR1, EXOC7, SPCS3, RPL23A, NELFCD, RPL14, RPS25, VARS2, COX5A, YARS2, EXOSC6, BUB3, ZCCHC9, CFAP20, TCOF1, BANF1, DHFR, SNW1, TRIAP1, TOE1, ZPR1, VPS29, PSMA4, ALG11,
GABPA, PCBP1, PPP2CA, PCDHGA4, NDUFS8, FTSJ3, TTC27, DNLZ, MCM3AP, NDUFA13, INTS15, POP5, SNAPC5, HSPA9, TTI2, INTS13, RPN2, CFAP298, TBCC, WDR75, ELL, VPS72, DAD1, RPS14, WDR77,
WDR18, MAD2L2, DOLK, ATP6V1H, DIMT1, ACTG1, FLCN, DDX39B, NCAPG2, CSE1L, EIF3H, POLD2, SCO2, MRPL40, TRIP13, MPRIP, SMARCB1, MCM2, CDK12, RAB10, PRPF31, MRTO4, SLC25A26, SENP6, DCTN5,
TUBGCP3, DPH6, POLR2G, ABCE1, FOXA1, MRPS24, EIF4A3, EXOSC7, GSPT1, PSMD2, NUP155, XRCC5, PYROXD1, TRIM37, RPF1, MTG2, SUPT16H, RRP15, SRP19, COG4, EIF2B3, RBM14-RBM4, COQ4, CDK9, MRPL23,
DDX55, TIMM23, MED20, TOMM20, DET1, SLC39A10, SNRNP200, CHERP, POLR2B, RANBP1, MTFMT, MRPL44, MAT2A, CPSF4, COA3, COX6C, CCT6A, MRPS23, MRPS16, AURKB, H3C14, SF3B2, ACSL3, MRPL28, PSMD4,
ZMAT5, CENATAC, SMC3, MDC1, SLC22A17, CUL2, YBX1, MRPS30, SNRPB, CTCF, SNAP23, CDC123, MYBL2, CCNL2, MCM4, SMC5, WDR1, NDUFAF7, DAP3, SON, ATP5MF-PTCD1, ELP2, RNGTT, MRPS6, ARID5A,
DIS3, FDXR, YKT6, DPH3, MED11, EEF2, UNC45A, DDX18, SLC25A3, TIPARP, MIS18A, ATP6V1G1, NOC4L, MRPL47, RNASEK, RARS2, ELOC, OGA, MRPS7, NSUN4, DDX24, NUP133, EIF4A1, CTU1, ARPC2,
POLR2A, PSMC6, TARS2, RBBP5, TUBGCP6, COPS6, BCS1L, HDAC3, ELOF1, ZNF830, COPS8, TMEM258, DHPS, PPIL4, MRPS28, UQCRQ, SRRT, RIF1, PIGW, SNAPC3, LAMTOR5, YPEL5, SCAP, DNAJC17, KCNA10,
NUP160, AAMP, CENPK, PSTK, PRMT1, RRP1, TSR3, REV3L, METTL16, PRC1, PEDS1, PPP1R8, EIF3F, PSMA1, UBR4, EMC1, PSMG3, GPR61, DNM1L, EXOSC4, APRT, DPAGT1, NUF2, PGS1, E2F3,
LRR1, BMS1, ICE1, GTF3C5, UTP25, TTI1, NUP35, CARS1, LETM1, HAUS8, IDH3A, PTK2, CINP, KRR1, CENPN, CDT1, TKT, MRPS14, ILK, NDUFAF3, MTIF2, STX18, METTL17, ITGAV, H2AC12,
SRP72, CRNKL1, THAP11, PPP2R1A, LSM4, PNO1, TRAPPC4, MZT1, HID1, SAP18, EIF3L, PRPF3, METAP2, MTRNR2L3, LIPT1, UFM1, METTL5, MRPL3, RPUSD4, FAM229A, SEC61G, POLR2J, DHX36, SMN2, TRAPPC11,
DDX42, SLC3A2, USB1, SNIP1, METTL14, NUP153, SAP130, NPIPA5, SETD1A, TAF5, DCPS, TEFM, TRAIP, OGFR, MRPL17, PPIH, POP7, TIMM10, ANAPC15, CCNH, DBF4, MOCS3, KCNQ2, SMG6, ABCF1,
PYURF, COX4I1, EXOC8, PUM1, ELP1, KANSL3, GPATCH4, TAF1C, VPS4A, MTREX, ZNHIT6, YJU2B, NSA2, GTF2H2C, RPS15, LTO1, SPCS1, PPRC1, MRPS11, NUTM2A, AATF, EFNA3, UTP3, TIMM17A, DDX47,
DDX5, NUDT17, MEPCE, COX17, PTPN11, NFYB, EDF1, KTI12, TBCA, MRPS18C, ADAMTSL4, NELFA, MDM2, CENPH, SOHLH2, TBCD, THOC7, POLR2H, SUMO2, THOC1, NUMA1, EP400, MCM3, RRP36, DHX35,
NFE2L2, SRCAP, RTF2, JAK1, HMGA1, PPP1R15B, LAMTOR2, GARS1, NDUFAF5, WDR73, CYFIP1, IRS1, ACTB, TPT1, MRPL36, TLCD1, MED31, SACM1L, TRAF2, MED4, CEP97, RPL5, CTU2, H2AC13, ACO2,
BRF2, CPSF6, UBE2L3, NSMCE2, TEDC1, UTP15, AGO1, POLR2J3, UBB, AP2S1, SEC13, ANAPC10, NOL12, TNPO3, MRPL42, TARDBP, COQ5, MIS12, PUSL1, TCEA2, NDC80, DYRK1A, SSRP1, CAND1, RPS17,
PA2G4, CSNK2B, TSEN2, KANSL1, USP7, CHMP7, EIF2S2, RPS7, VPS13D, STRAP, UBA2, PSMD6, PEX10, EXOSC5, PNKP, PTPA, DYNLRB1, UFC1, DSN1, XPO5, THG1L, CDIN1, DNAAF10, CTPS1, ADPRS,
LINC03124, GRWD1, SARS2, NUP62, DDX6, MED9, LIN54, STN1, SNRPD2, CDC37, MAP3K7, ATP5PO, FERMT2, IK, TOMM70, DNAJC8, SMARCA5, RPS3A, PPP1R2, FOXRED1, TRA2B, MDN1, PRELID1, DTL, TFAM,
ZNF335, HMGB1, PHF12, WDR24, NUBP1, NUP88, SRP14, BUB1B, MARS1, KDM8, MTRNR2L1, SMARCD2, VPS54, TMA7, MIB2, POLR2F, OTULIN, CHMP4B, NDUFAB1, PAK2, RBM18, LGALS9B, TRNT1, MRPL9, SRSF6,
DDX52, MYL12B, H4C11, CAP1, SEC61B, OIP5, COPB1, COPS3, SF3B6, TEKT2, COPS2, TAF12, PSMG1, TAF13, CRKL, TAMM41, ING3, POLRMT, WDR26, SNRNP70, FASTKD5, UQCR10, EAPP, THOC5, MLX,
EIF4G2, ELOA3BP, CMTR1, DOCK7, WRAP53, CDC5L, ANAPC11, MRPL22, EPRS1, LTV1, MED7, ARID4A, CUL1, DNTTIP2, RRS1, SP1, OLA1, MED6, RPAIN, NDUFV1, AMIGO1, MRPL30, CTCFL, CLP1, DNAJB6,
GPX4, ISCU, GGTLC2, COX8A, GGT1, ZNG1E, RBM8A, RPL28, HS6ST1, DHODH, SDHD, MRPL33, SEC62, PTBP2, PSMC1, HAUS5, EIF3E, VMP1, YEATS4, TSLIG1, ALG14, NDUFAF1, PCM1, RPN1, TEN1,
OGDH, MRPS12, DROSHA, PMPCB, NDC1, MTO1, H3-3B, ADO, STIL, MRPL13, RPS9, GINS2, TOP1MT, SART1, PXN, BANP, ANKRD52, C11orf58, TAF2, TLN1, CHCHD10, LURAP1, AFG2B, HEATR3, RPTOR,
TRNAU1AP, HOXD10, DHX16, FAM124B, NASP, C14orf119, PTTG1, TMED2, SFSWAP, ACTR10, FOXD4L4, EIF4G1, PMM2, VPS51, GAK, DDOST, MRPL41, RFX5, COL8A2, ATP1B3, TWNK, BUB1, HUS1, EBNA1BP2, LRPPRC,
BDP1, MRPL20, LSM3, MAPK1, DCTN6, WDR46, HASPIN, ELAVL1, WSB2, NAA15, MESD, CMIP, GEMIN4, EEF1G, SRPRA, MARK3, WEE1, CYP4B1, CHD8, UQCRFS1, AARS1, ENY2, SPG21, MYBBP1A, PCDHA1,
PTCD3, CCDC59, ALG1, FAU, NUBPL, OR11H4, ZBTB35, ZZZ3, CEP85, ANKRD39, LIN37, CFAP410, CNOT3, PMF1, EXOSC1, ATL2, PDCL3, MARCHF6, MRPL54, UNC50, C6orf136, RCL1, HSPA14, PPAT, TXN,
HOXD13, PLA2G1B, XPO1, PIM3, GDAP2, LIAS, JMJD6, NEMF, PPIE, RPL17-C18orf32, MRPS25, DIRAS3, DYNC1I2, NUP43, MRPS18A, MRPS2, HTRA2, SCNM1, RPE, WAC, CCNK, NDUFAF8, OR4F16, FAAH, HNRNPH1,
TRMT61A, SASS6, NPM1, RBCK1, FPGS, GTF3A, INTS10, MRPL46, MRPL4, EIF3G, SF3B3, USP5, CYCS, INTS3, BYSL, TPR, SYPL2, CNOT2, OXCT2, AHCYL1, DIDO1, N4BP2, CIAO3, SDHC, IST1,
MRPL19, RASD1, BRI3, YEATS2, RNF4, POLE, MRPS18B, GTF3C6, PPP2R3C, UQCRC2, PSMA2, EIF5A, TAF3, PARK7, DPH5, CENPC, MTG1, NGDN, VCPKMT, TIMM13, NOL9, IGF1R, INHBE, STX5, POTEF,
SNF8, HSPD1, MVK, VEZT, EXOSC9, TAF11, RUMY1, PPDPF, CSPG4, ZMAT2, ZNF705G, PISD, FDPS, SS18L1, TADA3, KCMF1, WASHC2C, ZNHIT2, CLTC, BOP1, NCBP2, GTF2E2, CLCNKA, IMPDH2, OSBP,
ATR, PCSK7, SKA2, ALG6, TM9SF1, DNAJB12, COX10, EPX, ALG10B, PCYT1A, TTF2, SF3A2, ICE2, RPS6, ANKLE2, POLG, RIC1, NUP107, UBE2K, SP2, FBXO2, TIMM29, HAPSTR1, COG1, SCYL1,
CHMP3, LRRC2, CDC25A, USP33, GP1BB, NDUFS3, RPL10A, NCKAP1, ORC5, UBE2J2, TANGO6, MFN2, NRDE2, RPS12, DPM2, RFC2, POLD1, SRRM2, MYH9, POC1B, CHUK, WBP11, TRIM6-TRIM34, H2AZ1, BRCA1,
MRPL12, SPATS1, ATP5PD, SLC39A7, NAA38, NUDT16L1, TRMT6, GMPS, TCFL5, PPP4R2, VRK1, PRDX1, NOP9, KAAG1, RFK, PDZK1IP1, SCFD1, TFRC, CCT5, DLD, RCOR2, ATG9A, UQCRB, RRP7A, MGAT2,
POC1A, HIGD2A, ELP4, NUDCD2, RABGGTA, SEMA6B, COPG1, WDR7, RRP12, NRG2, RNF144B, AP3B1, KHDRBS1, GATA5, FSAF1, YJU2, NDUFB4, ATP13A1, GOLGA6L9, ERBB3, SRFBP1, RBM42, ERGIC3, CALHM2, RBM22,
FKBPL, EIF1AD, AK4, CDK11A, SPTLC2, SLC2A1, MIOS, CDCA5, TTK, SREK1, DNAJC21, TSSK4, FBXO5, YTHDF2, NAPA, RNF25, MARCHF9, BCL2L2-PABPN1, GRB2, ST20, URB2, IL1R2, PROK1, RTEL1, REX1BD,
MRPL45, CDC73, COG3, HMGCR, UNC119, GEMIN6, DYNC1H1, C19orf53, FCF1, NARS1, VPS45, GABPB2, PSME3, KDF1, CYBRD1, TIMM44, MDP1, NAF1, PRP4K, ELAC2, GRAP, ACAP3, ATPAF2, MPV17L2, HEMK2,
CCSER1, FOXM1, GTF3C2, AKIRIN2, NUP58, VPS18, WNT1, MED19, BEST4, PRRC2A, MIDEAS, PHF5A, KCNQ4, MRPS31, DDX54, NDUFB8, DARS2, SMIM29, RARS1, CSRNP3, CTDSP1, KDSR, NPY4R, SYBU, PDZK1,
PHF13, GNAT1, EIF3K, NDUFA5, RNF19A, FBXW11, TRMT10C, MINDY1, PNPT1, PTP4A1, SACK1H, RBM23, METTL2B, HIKESHI, RNF26, ZNF84, TMEM53, SDHAF2, HPCA, SYTL1, SH2B1, PMVK, UXS1, MPDU1, PRUNE1,
EPG5, KIN, HECTD3, SIRT4, EFTUD2, LSM10, YPEL1, DRC5, SNRPE, DLX3, VCL, PAM16, NIPBL, INKA2, GJB2, TPRKB, YBEY, LYZL6, GCN1, NDUFA6, TRIM43, ZBTB39, U2SURP, NFRKB, ZRANB1,
PITRM1, INTS1, BCAR3, POLR1A, TELO2, KLF17, CCDC169, CACTIN, TCERG1, TXNDC15, FIP1L1, FARS2, TICAM2, TARS1, CHD7, STIP1, FHL3, PCDHA8, KIF2A, TBX21, NAT10, HNRNPF, B3GNT5, TRMT13, CWC25,
MATCAP1, ZNF684, FEN1, PET100, MMS22L, CASS4, RPGRIP1, MMACHC, UBE2J1, CIDEB, ZNF721, TUBGCP5, RPS2, EXOSC3, RPS19BP1, SPRTN, PPM1G, ATF4, PIK3R4, RND1, KLF6, LTB4R, NUDT4, TUBA1C, RPSA,
SKIC8, SPATS2, CCDC28B, NRBP1, KAT5, BSG, QRSL1, TRIM74, SNX22, PUM3, DMRTB1, FDX1, KRTAP9-2, TFAP2E, CNOT11, PPP2R5B, TSEN34, SCNN1D, CHMP1A, VAV3, MED28, CCAR1, HORMAD2, NTSR1, USP48,
TIMMDC1, FMC1-LUC7L2, ESCO2, CEBPE, STARD4, VPS26C, CCT3, MYO1E, COQ6, USP14, MMP24, VDAC2, TUBA1A, B4GALT2, FOXRED2, EIF3M, NPIPB5, CHRFAM7A, STT3B, ZNF217, C4A, FADS1, POLE4, PARS2, FN1,
SGCA, ESS2, MNT, USP36, PRAMEF14, MRPS22, H2AC15, AKT1, NDUFA2, CIMAP2, ZSWIM8, SPTSSA, DUOXA2, TMEM240, INTS5, DDN, DDX19A, H3C10, NSL1, MRM1, M1AP, CYB561D1, RANBP2, C3orf38, LSM5,
MED22, SEL1L

Cells: HCC44 (Lung Cancer Cell Line)
Setup: Timecourse, 21 Days
Phenotype: cell proliferation
